Organism: Homo sapiens
Source: Enrichr library LINCS L1000 Chem Pert
Set type: genes differentially expressed after treatment with a drug or compound
Resource: https://clue.io/

Up-regulated or higher (8):
AGPAT2 CAPRIN1 GPX1 ICAM3 MSH6 PTK2B RAB11FIP2 SKIC2

Down-regulated or lower (3):
- BTBD7 (BTB domain containing 7)
- GNL3L (G protein nucleolar 3 like)
- PLEKHH3 (pleckstrin homology, MyTH4 and FERM domain containing H3)

Set: CPC011 HT29 6H-rosiglitazone hydrochloride-10.0
